Organism: Homo sapiens
Source: Harmonizome dataset CMAP Signatures of Differentially Expressed Genes for Small Molecules
Set type: small molecule perturbation
Association: gene-small molecule associations by differential expression of gene following small molecule perturbation
Measurement: gene expression by microarray

Increased expression (100):
ADAMTS5, ADM, AGRP, AHNAK, ALDOB, AMOTL2, ANKRD2, ANXA1, APOB, ARHGAP4, ATF3, BLZF1, BMP6, CCKBR, CCN1, CD84, CDC42BPA, CEBPB, CES3, CFP, CLSTN2, CNN1, COL14A1, CREB5, CRYBG2,
DCT, DDIT3, DDIT4, DHRS12, DLX2, DNALI1, DNPH1, DUSP1, DUSP10, DUSP4, DUSP6, EGR1, ERCC2, ERG28, ERN1, FLNC, FLRT3, FMO5, GADD45A, GEM, GJA4, GPR87, GSTT4, GYPB, HBEGF,
HYAL3, IFI44, IKZF4, IL12RB1, IL6, INHBE, ITGA2B, JUN, KLF10, LOXL2, LRRC37BP1, MAFF, MC5R, MED25, MUC5B, NBL1, NEDD9, NFKBIB, ODAD2, OPRPN, PDE6B, PLAT, PMAIP1, RPL10L, RPS2,
SAMD9, SLC7A11, SLCO2A1, SMR3A, SOCS3, SPEF1, SPINK1, SPX, STRA6, STYK1, TAP2, TAT, TBXT, TCIM, TGFB2, TLR1, TM4SF1, TNFAIP3, TREM2, TXNIP, USP36, VEGFA, XYLB, ZNF286A, ZNF442

Decreased expression (100):
ABL1, ABT1, ADGRA3, ADORA2B, AGPAT5, AKIRIN1, ANKRD36B, ANKS1A, ARB2A, AXIN1, B3GNT1, B3GNT2, BAHD1, BRINP3, BRIP1, CBX4, CCNE1, CCNL2, CDCA4, CDKN2C, CDT1, CHST15, CLDN3, CLDND1, CLK2,
CLUHP3, COA7, CUL1, CWF19L1, CYP26A1, DEGS1, DNAJC22, DOLK, E2F6, EEIG1, EFNA4, EXO1, FKSG49, FOXK2, FRAT2, GEMIN6, GLCE, GNPDA1, GPR19, GTF2H2B, GTF3C4, GUSBP3, HDHD3, HSPA1A, ID1,
IMP3, INHBB, IPPK, KRI1, MOCS3, MOGS, MYLIP, NPY1R, NXF1, NXT1, P2RY2, PEX11B, PEX2, PHACTR4, PLEKHA1, POGK, POLR3F, POU2F1, PRKCD, PRR15L, PUS1, PUS7L, RBM38, RGS16, RNF146,
RNF25, RPP25, RUFY2, RWDD2A, SGPP1, SIAH2, SLC25A28, SLC61A1, SNORA21, SS18L2, STBD1, THAP11, TLCD3A, TMEM115, TULP4, UNKL, USP21, VPS37B, ZBED1, ZBED8, ZFHX3, ZMAT3, ZNF253, ZNF675, ZNF83

Gene list: azacitidine-3348
